Organism: Rattus norvegicus
Source: Enrichr library DrugMatrix
Set type: genes differentially expressed in rat or human cells and tissues after a compound
Resource: https://ntp.niehs.nih.gov/drugmatrix/

Up-regulated or higher (279):
Psmd2, Cox10, Dhrs7c, Pklr, Aifm1, Cnot7, Kcna2, Nsun2, Gfm1, Tmem41a, Il11ra1, Higd2a, Fyttd1, Atp5f1d, Dohh, Marchf6, Use1, Nf1, Mrpl32, Smtn, Tatdn2, Mrps28, Pcbp4, Eef2, Tsen15,
Clu, Rrp7a, Hhatl, Chchd3, Dnajb9, Mif, Arl8b, Hspa5, Tst, Tpcn1, Mrpl16, Fmc1, Shank3, Perp, Acaa2, Psma4, Retsat, Cxcl12, Bap1, Rpl32, Ldhb, Psma5, Cox18, Atp6v1c1, Wbp2,
Eif3g, Cryab, RGD1563521, Klc1, Grpel1, Nek9, Hrc, Iftap, Kcnt1, Uqcc2, Rnaset2, Son, Capn15, Rpl10a, Man1c1, Samm50, Rnf166, Fundc1, Afg3l2, Csrp1, Zbtb7a, Spink8, Pacsin3, Fam162a, Myadml2,
Nr1d2, Mrpl11, Lman1, Hmgn1, Ndufaf8, Cox14, Coq10a, Slc35f5, Sirt5, Nisch, Ugp2, Abcf1, Lzts2, Bud31, Nudt4, Decr1, Golga4, Ddx1, Eif3a, Psma1, S100a1, Mrps14, Selenow, Adora3, Pmpca,
Gatad2b, Olig1, Ttc1, Srrm2, Mavs, Bola1, Tmem38a, Rtn2, Hbs1l, Mrps35, Ndufs7, Tigar, Cxxc5, Pnpla2, Creg1, Lix1l, Puf60, Dynll2, Atp5pb, Slc38a2, Hipk2, Cyp2e1, Lrpprc, Mmp2, Rps11,
Mylk3, Ube2b, Ankrd9, Luc7l2, C20h6orf136, C18h18orf32, Ndufa5, Txlnb, Ccni, Mtx2, C1h19orf81, Mmp15, Rps20, Isyna1, Mfge8, Guk1, Bag3, Hikeshi, Isca1, Ip6k1, Mrpl9, Med1, Bhlhe41, Isoc2b, Clcc1,
Dus1l, Plaat3, Mybpc3, Tbca, Echs1, Eif5b-ps1, Eif5, Ccng1, Prodh1, Ibsp, Ddc, Cyb5b, Dnlz, Ezh1, Ubxn6, Abcc1, Lrp1, Psmc2, Psmc4, Mrps9, LOC100125365, Usp2, Mlip, Zfp219, Rangrf,
Smim7, Araf, Pgk1, Dnaja2, Washc3, Pdk1, Kgd4, Tsc22d4, Mcee, Mrpl43, Ptp4a3, Pabir1, Phldb1, Pde2a, Penk, Ypel3, Hspb7, Bag6, Tcea3, Kdelr1, Rps15, Rnf10, Rarres2, Ntmt1, Atp5mc1,
Cipc, Plpp7, Pdp1, Etf1, Habp4, Plxnb1, Pitpnb, Slc25a4, Dhrs11, Hmga2, Ngdn, Eif2s1, Trak1, Rps17, Gbe1, Hprt1, Mrps16, Bckdk, S100a4, Vegfa, Coa5, Cox8b, Acat1, Tns1, Trim28,
Maf1, Trak2, Trim63, Urgcp, Tmem126a, Tagln, Mrpl15, Bnip1, Atp5f1c, Mrpl42, Nrbp2, Acsl1, Nop53, Vps51, Rpl12, Gsk3b, Suclg1, Cox6a2, Cox17, Hspe1, Adprhl1, Bsg, Lias, Arl1, Pcca,
Oxr1, Nexn, Lamtor2, Glod5, Rpl39, Mrfap1, Pebp1, Akap17a, Pole4, Mrps23, Snrnp27, Rexo2, Nsa2, Cd63, Akr1a1, Dync1li2, Spop, Arf5, Ckm, Cops9, Klf7, Smad5, Serping1, Slc4a1ap, Clic5,
Ndufa10l1, Pgap6, Herpud1, Tnpo3

Down-regulated or lower (321):
Abra, Acadm, Acta1, Acta2, Actn2, Adam15, Adamts1, Agl, Agrn, Akr1b1, Akt1, Alas1, Alas2, Alkbh3, Ankrd10, Anp32e, Anxa1, Apoo, Arf4, Arid2, Arl6ip5, Atf3, Atp1b1, Atp5f1a, Atp5mc2,
Atp5mc3, Atp5po, Babam2, Bckdhb, Bmal1, Bpgm, Bri3, Btbd1, Btf3, Btg2, Bzw2, C17h6orf62-ps1, C1qbp, Canx, Casq1, Casq2, Cav1, Cavin1, Cavin2, Ccdc141, Ccdc80, Ccl5, Ccn2, Cd36, Cd48,
Cdc42, Cdc50a, Cdkn1a, Cebpd, Cfl1, Chpt1, Cidea, Cisd1, Clic2, Clpx, Cltc, Col4a1, Col4a5, Col5a1, Col5a3, Col6a1, Col6a3, Cox5a, Cox7b, Cpt1b, Cs, Csrp3, Ctbp1, Ctsh, Dcn,
Ddit4l, Degs1, Dennd5a, Depp1, Dlat, Dlc1, Dnajc9, Doc2g, Dot1l, Dstn, Dusp3, Dusp7, Eef1b2, Efr3a, Egln1, Egln3, Ehd1, Eln, Emc10, Enc1, Fabp4, Fech, Fermt2, Fgf9, Fgl2,
Fhl1, Fhl2, Flna, Fos, Fth1, G0s2, G3bp2, Gask1b, Gclm, Gja1, Glul, Golga7, Gpc1, Gpx3, Hadh, Hadhb, Hcfc1r1, Hibadh, Hip1r, Hk1, Hltf, Hmgn3, Hnrnpk, Hnrnpm, Hsbp1,
Hspb6, Ifngr1, Igfbp5, Inpp5a, Irf7, Itga7, Itgb1, Itgb1bp2, Itm2c, Jam2, Jun, Kcnk3, Kdelr2, Kiaa1191, Pnp, Laptm4b, Ldb3, Ldha, Lgals3bp, Lmcd1, Lmod2, LOC685548, LOC690109, Loxl1, Ltbp4,
Mag, Maged2, Mdh1, Mdh2, Mfap5, Mfn2, Mgat3, Mgp, Mpc1, Mrpl17, Mrpl28, Mrpl53, Mrps5, Mrps7, Mtch2, Mtus1, Mxd4, Myadm, Myl3, Ndrg4, Ndufa3, Ndufb11, Ndufb5, Ndufb8, Ndufs2,
Nedd4, Nipsnap1, Nlgn2, Nme2, Nnt, Nomo1, Nptxr, Nrep, Obscn, Ola1, Ostf1, P4hb, Paqr6, Pcolce, Pdia3, Pdk4, Pdlim1, Pdlim3, Pecr, Per1, Pgm2, Phb2, Phlda1, Phpt1, Pla2g5,
Plat, Plekhf1, Pln, Pmp22, Pnrc1, Pnrc2, Poglut3, Postn, Ppif, Ppm1b, Ppp1cb, Ppp1r14c, Ppp1r18, Ppp1r3c, Ppp2ca, Prdx2, Prkar1a, Prph, Prps1, Psma6, Psmb7, Ptgfrn, Pts, Pxmp2, Rack1,
Ramp2, Rbbp7, Rcan2, Retreg1, Rheb, Rhoc, Rnf7, Rnpep, Rpl23, Rpl29, Rpl6, Rps19, Rps3a, Rps8, Rrad, Rraga, RT1-Da, Rtn1, Rxrg, S100a16, Scn7a, Sdcbp, Sdhb, Sdhd, Selenof,
Selenop, Sert1, Sesn1, Sh2d3c, Sh3bgr, Shisa5, Slain2, Slc12a7, Slc16a1, Slc25a3, Sln, Smpd1, Snrpel1, Snx3, Sod1, Sod2, Sorbs1, Sorbs2, Sparc, Sparcl1, Sptbn1, Srsf11, Srsf5, Stmn1, Stx17,
Sub1, Sulf2, Tagln2, Tarbp2, Tfam, Tfrc, Tgm2, Thada, Timm17a, Timm23, Timp4, Tjp1, Tle5, Tmcc2, Tmed9, Tmem50a, Tob2, Tpd52l1, Tpm1, Tpm4, Tppp3, Tprg1l, Tpt1, Tspan12, Tspan3,
Ttc19, Ttn, Tuba1b, Tubb4b, Txn1, Txnip, Tyrobp, Uqcrc2, Uqcrh, Urod, Usp5, Vdac3, Vim, Wdr13, Wipf3, Wsb2, Xirp1, Ybx1, Ybx3, Zfp36l1, Zfx

Gene list: Droperidol-94 mg/kg in CMC-Rat-Heart-5d
